Set: BRD-K41504921
Species: Homo sapiens
Database: Harmonizome dataset LINCS L1000 CMAP Chemical Perturbation Consensus Signatures
Set type: small molecule perturbation
Association: gene-small molecule associations by differential expression of gene following small molecule perturbation
Measurement: gene expression by L1000 assay

Increased expression (269):
ABHD6, NFATC4, SRGAP3, PFDN2, APBB2, ZNF710, TULP3, NUSAP1, GSTZ1, PKP1, CMAS, DNM1L, DYRK3, CCDC86, NR2F1, PLSCR3, MAP2K4, LAMB3, NME1, PEX5, TRMT9B, DKK2, XIC, GASK1B, CA7,
SV2B, TNFSF18, KIFAP3, EMP1, NDST4, PEPD, CLCA4, CCL20, TUT7, FH, SIPA1L1, MED18, CARMIL1, HEATR1, NR0B1, CST5, SLC8A2, TAF5L, SOSTDC1, DPF3, SIRPB1, ATN1, MPHOSPH10, CD14, DOCK5,
PKP2, TMEM134, TRIM29, CDC42BPA, RECQL, EPN2, FLRT2, STK38L, TLR5, LMO3, STAG1, COLGALT2, FAT2, ELN, FAM107A, PAX6, ITM2A, MAGEC2, AIMP2, TIGAR, SLC6A8, ELOB, AKAP13, TCP11L1, TGFBR2,
WBP4, UGT2B17, TMPRSS6, RPL36AL, EVI5, MAPK7, SFN, ZIC1, DNAH17, TRAPPC10, CRK, KLC2, LUZP4, CNMD, GAS2L1, MBTPS2, GLCE, CAMK2N1, RSF1, SPRR1B, TPSAB1, ZFYVE9, SMC5, HPGDS, ALDH7A1,
AFG2B, MAFB, CDC42BPB, NXPH4, PRDX6, CNTN2, AQP8, COL4A5, CPA4, FXYD1, RHBDF2, SYT1, MOGAT2, HEXIM1, EEA1, PCLAF, ACKR5, GSK3A, GJB3, CD9, ZNF280D, RP2, PSMD4, FAM90A1, KRT17,
TUBGCP4, NEUROD6, SHROOM2, SLC66A3, CLCN3, ZBTB16, ZNF185, MAGEC1, TRPM4, DUSP7, DCTN1, OTUB1, LTBP1, KIAA0753, RELB, SCNM1, PAXIP1, NOS2, CCDC91, NEUROD2, KCTD20, RBM34, LIF, RASAL1, ERICH1,
INCENP, PRC1, TNK1, TPI1, PNMT, FBXL14, FERRY3, OLFM1, IL13, PTTG1, OCA2, SIK2, NELL2, FOXK2, IFNB1, APBA1, SOHLH2, USB1, MFAP4, GUCA2B, NECAP1, PIAS3, SLC1A6, BDKRB1, HIPK2,
PLEKHM1, PTGDR2, PCDHB3, CENPF, KYAT1, FEM1B, ITPKC, ATXN3, ZNF592, NOP2, HOOK1, SCNN1B, COL7A1, TMEM258, SSX7, STMN4, KLHL20, CAPN1, KMT5B, RAPGEFL1, TYMS, PRR5L, OSBPL11, CHST1, COL5A3,
GRIN2C, CDC20, UBA5, CX3CR1, TMEM45A, RPL22, HOXD11, CHD1L, TMCC1, PHF20L1, TENM1, TMC7, TREML2, NPY5R, KCNAB3, IL5, NPY1R, DUSP12, ACOT13, SLC20A1, ANGPTL4, SLC24A3, RNF208, UNC5B, MRPL22,
LYVE1, KCNC1, PACC1, KRT5, MTM1, LAMTOR2, NSDHL, CDK16, SCAMP2, SLC35G2, MGP, TP63, IL1R2, ETNK1, GSTA4, EFR3A, BRAF, ADRM1, FGFR3, TLE2, GPM6A, TENM3, PPL, MFGE8, PANK3,
COXFA4L2, GJB5, CETN1, TTBK2, CYP26B1, GPR161, RGS13, HMGN5, CEACAM7, TUBB3, VTI1B, RCL1, ING4, RPL27A, NDRG2, TMEM158, DLG2, DMD, ADORA2B

Decreased expression (263):
E2F2, CD40, TARBP1, DIPK1A, P4HTM, CEP57, RPS4Y1, LDAH, PPFIBP2, GABRB3, GPD1L, UBA7, GCM1, CSGALNACT1, HMGCS1, CDKN1B, KLHL3, HSPA8, FGFR4, SPCS1, CXCL12, DGKI, KLF2, ZNF586, EGF,
INPP4B, QRICH1, SULT1C2, SLC6A20, PRSS53, COQ8A, CAMTA1, SRSF6, CNTN6, ARGLU1, ADH5, ADCY8, KCNJ1, FAM13A, PDE1A, TMUB2, DSE, PPARG, RNF38, ALDOB, SP140L, CREBZF, LYST, ETV7, OR3A3,
ZNF587, PRY, FABP3, TSPOAP1, ZNF671, S100A4, CDS2, C11orf21, FOXE1, WASHC4, MST1, NCOA4, IL15, TTTY15, ZNF83, LSM5, SCTR, ATG16L1, KRTAP5-9, ITGB1BP1, MAP3K13, CGREF1, HERC6, ONECUT1, ALDH2,
SLC15A2, NUP107, LGALS13, CADPS, S100A5, AKAP5, CDC42, XPNPEP2, DENND1A, SMAD6, CUZD1, TMEM267, ARMH3, HLA-DOA, ATXN2L, DEPTOR, FUT7, PROM1, BUB3, H1-10, MYOZ3, ZNF250, MCM2, RASGRP2, PSMB8,
COL4A3, ZMYM2, UTY, OGT, RPL37, TFF1, CSF3R, ACSF2, DNTT, BICC1, PRPF40A, ZDHHC6, GPC4, SLC25A38, MGAT5, PAK2, DNAJC1, PARP8, CDH16, ADGRG6, GABRA3, MNDA, DNASE1, NR2C1, RAP1B,
OR2J2, MYLIP, SUPT3H, ZNF239, KCNA10, AMIGO2, SLC13A1, CLCNKB, TCF7L2, SERPINB1, SLC19A4P, CD27, UCN, ELMO1, MICA, ZMYM3, HLA-DMA, REM1, ZNF551, NIPSNAP2, RTEL1, GUCA1A, FAM110D, SPINT2, PPT1,
HNRNPDL, ACSL5, ADNP2, KHDRBS1, TMC5, ANAPC13, COPZ1, USP9Y, IRF7, RTP4, SPAG11B, SIM1, N4BP2L1, SETD4, CXXC4, TLX1, FBXW7, PELI2, REPIN1, ABCC5, BTRC, MARCHF8, ZNF544, FXYD2, GEMIN8,
ESD, CEBPE, AMOT, RAD54B, CCR6, ZNF266, PDCD4, CHRDL1, GNAT3, SEC31B, TG, ENTPD3, ACAA1, EIF1AY, TFEC, IL23A, BST2, PCDHA2, PAIP1, TECTA, S1PR2, HLA-DOB, MDH2, PTGES3, MMP24,
SLC26A4, PRKY, NUCB2, CFD, OPRL1, SEZ6L2, SIGLEC8, ATP4B, PHF11, CD2AP, ST8SIA3, IL12B, PKD2, AIPL1, TADA2A, KDM3B, ZBTB40, DNAJB5, SERPINB8, ISL1, OR1A1, KDELR3, DPYSL4, ZNF215, CDKN2D,
CYP3A5, AKAP17A, SELL, PNISR, STK32B, HSD17B11, PLA2G1B, EIF2S2, KDM1A, CD200, OAS2, LINC02249, SAR1A, SLC25A23, CPA1, DDX3Y, SLAMF7, NUP160, SLC6A2, KIR3DL1, FHL1, SST, CDC50A, LRRC2, PNPLA2,
MOB3B, PRSS8, ZNF550, MBNL1, GPR135, ANXA1, ME3, CD320, SP110, ASCC1, CKMT2, ARSL, ZNF37BP
